# CVF-SUMO-7

Organism: Homo sapiens
Source: Harmonizome dataset LINCS L1000 CMAP Chemical Perturbation Consensus Signatures
Set type: small molecule perturbation
Association: gene-small molecule associations by differential expression of gene following small molecule perturbation
Measurement: gene expression by L1000 assay

Increased expression (2):
- HMOX1 (heme oxygenase 1)
- HSPA8 (heat shock protein family A (Hsp70) member 8)
